Gene set: BRD-K93215584_-666_HEPG2_6.0_h_10.0_um
Species: Homo sapiens
Database: Harmonizome dataset LINCS L1000 CMAP Signatures of Differentially Expressed Genes for Small Molecules
Set type: small molecule perturbation
Association: gene-small molecule associations by differential expression of gene following small molecule perturbation
Measurement: gene expression by L1000 assay

Increased expression (31):
SLC7A11 SFN EPCAM FOSL1 TFF3 HMOX1 AKR1C1 USP7 EIF1B DNTTIP2 HSPH1 HMGCS1 NTS CD44 VEGFA IRS2 S100P SLC6A8 RLF TOB2 MT1M HMGCR VGLL4 PHLDA2 MDK
IL6R SQSTM1 SQLE FADS1 FTH1 RRAD

Decreased expression (43):
- ALOX5 (arachidonate 5-lipoxygenase)
- AMIGO2 (adhesion molecule with Ig like domain 2)
- ANXA2P2 (annexin A2 pseudogene 2)
- BCHE (butyrylcholinesterase)
- CCN2 (cellular communication network factor 2)
- CCNB2 (cyclin B2)
- CDKN2C (cyclin dependent kinase inhibitor 2C)
- CLIC4 (CLIC family member 4)
- COL3A1 (collagen type III alpha 1 chain)
- CRYAB (crystallin alpha B)
- DPP4 (dipeptidyl peptidase 4)
- EMP1 (epithelial membrane protein 1)
- ENO1 (enolase 1)
- GBP1 (guanylate binding protein 1)
- GJA1 (gap junction protein alpha 1)
- GRN (granulin precursor)
- IDH2 (isocitrate dehydrogenase (NADP(+)) 2)
- MAP7 (microtubule associated protein 7)
- MXRA7 (matrix remodeling associated 7)
- NNMT (nicotinamide N-methyltransferase)
- NREP (neuronal regeneration related protein)
- PDIA6 (protein disulfide isomerase family A member 6)
- PECR (peroxisomal trans-2-enoyl-CoA reductase)
- PLA2G2A (phospholipase A2 group IIA)
- PLS3 (plastin 3)
- PON2 (paraoxonase 2)
- PSPH (phosphoserine phosphatase)
- PTTG1 (PTTG1 regulator of sister chromatid separation, securin)
- PXDN (peroxidasin)
- RHOBTB3 (Rho related BTB domain containing 3)
- SCNN1A (sodium channel epithelial 1 subunit alpha)
- SDC1 (syndecan 1)
- SLC26A2 (solute carrier family 26 member 2)
- SORL1 (sortilin related receptor 1)
- SPOCK1 (SPARC (osteonectin), cwcv and kazal like domains proteoglycan 1)
- SPON1 (spondin 1)
- TACSTD2 (tumor associated calcium signal transducer 2)
- TBC1D16 (TBC1 domain family member 16)
- TNFSF10 (TNF superfamily member 10)
- TPM1 (tropomyosin 1)
- TSPAN12 (tetraspanin 12)
- TXNDC9 (thioredoxin domain containing 9)
- WWTR1 (WW domain containing transcription regulator 1)
